MET_knockout_264_GSE8747
Homo sapiens, Enrichr library Kinase Perturbations from GEO

Study: GSE8747
Set type: genes differentially expressed after knockdown, knockout, mutation or overexpression of the named gene
Resource: http://www.ncbi.nlm.nih.gov/geo/

Up-regulated or higher (300):
PAX2, USP8, PEBP1, RBM6, PIGT, CALR3, XRN2, RORA, ORMDL1, PIAS4, KCNT1, MXD1, SNX5, EIF2AK3, CPEB2, RGS9BP, DMKN, PIGQ, AP4S1, ACSM1, PLA1A, TRMT1, FXR2, DEGS1, MRNIP,
C1GALT1C1, HIVEP1, CISD2, MEGF9, KLF5, CHMP2B, DAB2, PLP2, SEZ6L2, ITK, RAB24, MID1IP1, SQSTM1, CYP4F12, KIFC2, OCIAD1, OR2D2, CYP4B1, FAF1, CARM1, HIF3A, FZD7, SLC6A17, CSNK2A2, NFE2L2,
USE1, ANKRD54, FBXO34, EFEMP1, CAVIN1, PRCC, TNS1, PRPF8, ATRN, ARMC9, TRIM50, CSTF3, ADD3, CLOCK, CREBBP, RPS13, MLX, UCHL5, INAVA, VASP, MND1, ARL6IP4, ETFRF1, DLGAP4, NIPSNAP2,
PTCH1, NCK1, GRIP1, ATF1, DNAJC7, RSL1D1, TAF12, PNO1, DDX47, CUL1, NQO2, CLEC11A, ABCB11, ZNF326, RRN3, WIZ, TIGD2, PIGP, LRTM1, TRPM1, TSPAN7, DENND2A, EHD3, NUP54, MED10,
CDC42SE1, MAPKAP1, YEATS4, HSPG2, PSIP1, DCN, NPM1, ERH, F8, CLIC1, MTRES1, SMC1A, RCN3, GPS1, CCDC124, HTRA3, SFRP2, ST7, DSC2, WWOX, OSGEP, CDKN2D, FARP2, SCN1B, RAB35,
CDC5L, SNX9, AGXT, IFNA4, LAPTM5, COL6A1, TAF4, CD300LG, MRPL36, HIPK1, SAMHD1, TRAT1, SERINC5, COTL1, SLAMF6, OGFRL1, AHDC1, PQBP1, TM2D3, AP1G2, OR8B4, ALKBH2, MED24, ERCC1, ACTR1B,
IFI30, ADCK5, PIM1, GBP6, MEX3C, EIF2B2, KATNA1, PHKA2, RBM7, RAE1, GDI2, GFER, MYO1B, AFTPH, PHOSPHO1, EXOC3, NSMCE3, NT5C, GADD45G, BIRC5, TTC9C, PNKP, LMX1B, LIN37, CHD8,
SNX7, TMEM33, CDK2AP2, LRRC47, WDR91, NFKB1, OS9, COMMD7, ARFRP1, RING1, NUP62, CLEC3B, KIF5B, MIA3, POLR3K, HDHD5, TSEN54, NOTCH3, VIM, AFAP1, YY1, RPAIN, RBP1, CBX6, TMEM87A,
ANGPTL2, VANGL1, CNIH4, VGLL3, PLAG1, PSMC2, CLIP4, MC5R, SLC25A40, CCL1, TRAPPC2, ADAT2, ECHDC3, FBXO4, MRPS31, LHX8, PROM2, CEP57, KIF1B, GCAT, DCTN6, SFPQ, PHF1, TBC1D9, PSMD5,
LRP8, PLK1, ADRA1A, IL4R, PORCN, PAM, FGFR2, GGA1, SYF2, ZNF24, UIMC1, RHOD, CLDN14, IMPDH1, MON2, DCBLD2, NME7, STXBP3, PRDM15, MRTFA, PHF12, CCR5, MAD2L1BP, SCOC, ARL8B,
RAPGEF6, LY86, OR51F2, RELN, BMPER, SOX2, PIR, ST7L, ZNF443, NASP, ABCA3, BOK, GOLGA5, ZFPL1, KHDC4, HSD17B11, ARL2, UXT, COX18, ZDHHC13, CD63, THTPA, OR2A14, NUDCD1, TBX21,
NUP133, ACP6, MLH3, UPK3B, TRAPPC5, RTN4RL1, TSPAN18, ZNF566, LHFPL6, MYO5A, NDUFB11, LEAP2, MSN, KLHDC8B, GRB14, ATF4, KCNN3, KIAA0513, B3GALT5, NIPBL, TSLIG1, MED6, ZNF217, XRCC4, PRPF19

Down-regulated or lower (300):
ABCF2, ADAM33, ADAMTS2, ADGRF1, ADGRL3, ADISSP, ADORA2A, AHNAK, ALKBH8, AMOT, ANAPC1, ANGPT2, ANKFY1, ANKMY2, ANKRD46, ANKRD6, ANTXR2, APEX1, APOBEC4, AQP4, ARHGAP29, ARHGEF18, ARID4B, ARV1, ASNSD1,
ASPHD2, ASPN, ATP13A1, ATP8A2, ATP9B, AZIN1, B4GALT6, BCL2L13, BFAR, C16orf86, C5orf22, C6orf62, C9orf50, CABP7, CALB2, CAPN3, CASP9, CBFA2T2, CCDC60, CCNG1, CCT6B, CDCA7L, CDH23, CDK2, CENPO,
CGREF1, CHGA, CHLSN, CLCN3, CLDN12, CLN8, COX15, CPD, CSDE1, CTR9, CXCL17, CYB561, DENND1B, DKK1, DNAJC17, DPH5, DPP8, DQX1, DTX1, EFCAB3, EGFLAM, EMD, EME1, ENPP2, ENPP6,
ENTPD4, EPHA10, EPHA7, EPO, ERCC6, ESR1, ETV3, EXOSC4, FARP1, FBF1, FBXO8, FGF16, FIG4, FIGNL1, FOLR1, FOXRED2, FYCO1, FZD5, GALK2, GALNT6, GAPVD1, GLRX5, GMFB, GNAI1, GNAQ,
GNG2, GNGT2, GP5, GRAMD2B, GRIK5, H4C9, HBP1, HCCS, HCN3, HDAC4, HEG1, HEMGN, HEPH, HES5, HOXC10, HUS1, IER3, IKBKG, IL10RA, IL15RA, IL1RAPL2, ING4, INPP4A, IRF8, ITCH,
IZUMO1R, KCNA6, KCNIP2, KLHDC9, KLHL24, LDLR, LETM1, LGR4, LIN7A, LIPI, LMBRD1, LOC102723903, LOC728637, LRRTM3, LSM14B, MAGEB5, MAP2K4, MAPK11, MAPK8IP2, MAPK8IP3, MAT2A, MBTD1, MCAM, MED1, MLXIPL,
MMEL1, MMP24, MPO, MSMB, MTIF2, MTRF1L, MUC20, MYO1D, MYO3B, MYO6, MYOCD, MYOT, NAB1, NAP1L4, NCOA1, NIN, NKPD1, NNAT, NOD1, NPLOC4, NSD2, NUBPL, ODR4, OPTC, OR52W1,
OR6C65, OTX2, OXR1, P4HA3, PCGF5, PCSK1, PDE4DIP, PDLIM5, PEDS1, PER3, PFKFB2, PGAP6, PGBD5, PGM5, PGR, PHKB, PHLDB1, PIGL, PILRA, PITX2, PLA2G6, PLEK2, PLEKHA8, PLEKHG6, PLOD2,
PLP1, PMM2, PNPLA8, POLG, POU2F1, PPP1R14B, PROKR1, PRPH2, PRUNE1, PTDSS2, PTGFR, RAB18, RAB22A, RAB37, RALGDS, RALGPS2, RAMP1, RAPGEF1, RASIP1, RASSF6, RB1CC1, RBPMS2, REG3G, RHOT1, RIOX2,
RNF121, RNF25, RPGRIP1, RRP1B, RTEL1, SCGB3A1, SCN10A, SEC22A, SEC23A, SELE, SEMA4F, SENP2, SH3GLB1, SLC10A1, SLC1A5, SLC20A2, SLC7A2, SMYD2, SOX3, SP1, SPECC1, SRPK2, ST8SIA5, STAU1, STK32A,
STX11, SVOPL, SYN2, SYTL3, TBL2, TCTN3, TENT4B, TERF2IP, TFB2M, TIMM9, TLE3, TLR9, TMED6, TMEM38A, TMEM44, TMEM52, TNFRSF1B, TNFSF10, TNS3, TOR1AIP2, TP53BP1, TP73, TPPP, TREM2, TRIM24,
TRUB1, TSGA10, TTC24, TWNK, TWSG1, TXNL1, UBE2D3, UNKL, USP4, UTP6, VASN, VKORC1L1, VPS26A, VSX2, WDR43, WNT4, YTHDF3, ZBTB5, ZC3H12C, ZDHHC4, ZFAND2A, ZFYVE19, ZNF184, ZW10, ZZEF1
